Gene set: BRD-K40543019
Species: Homo sapiens
Database: Harmonizome dataset LINCS L1000 CMAP Chemical Perturbation Consensus Signatures
Set type: small molecule perturbation
Association: gene-small molecule associations by differential expression of gene following small molecule perturbation
Measurement: gene expression by L1000 assay

Increased expression (12):
TULP3 CISH KATNB1 RNF19B CCL15 WBP11 CIB1 CRCP PIERCE1 MCM9 SETX IL17RB

Decreased expression (17):
- DNAJA3 (DnaJ heat shock protein family (Hsp40) member A3)
- NGF (nerve growth factor)
- PRKCG (protein kinase C gamma)
- TUSC2 (tumor suppressor 2, mitochondrial calcium regulator)
- FAM182A (family with sequence similarity 182 member A)
- WNT11 (Wnt family member 11)
- PDE6A (phosphodiesterase 6A)
- FOXB1 (forkhead box B1)
- LST1 (leukocyte specific transcript 1)
- SLC19A4P (solute carrier family 19 member 4, pseudogene)
- WNT6 (Wnt family member 6)
- CCNL2 (cyclin L2)
- BCL2L10 (BCL2 like 10)
- NOS1 (nitric oxide synthase 1)
- PPIL6 (peptidylprolyl isomerase like 6)
- OTOF (otoferlin)
- EPHB2 (EPH receptor B2)
